# CRCGN011_HEPG2_24H:B20

Organism: Homo sapiens
Source: Harmonizome dataset Carcinogenome Chemical Perturbation Carcinogenicity Signatures
Set type: small molecule perturbation
Association: gene-small molecule perturbation associations by differential expression of gene following small molecule perturbation
Measurement: gene expression by L1000 assay

gemfibrozil 20.1 um perturbation at 24 h in HEPG2 (Carcinogenome)

Increased expression (25):
SYNE2, CSK, CLPX, PPARG, RRS1, PIH1D1, LOC122526780, P4HTM, HLA-DRA, COL11A1, KIF5C, WDTC1, MAP3K4, TRIM13, ABHD4, POLR3E, PTK2, CHN1, SRC, RNF11, NIP7, MCM9, NUP133, PSMC6, TRIP12

Decreased expression (34):
- CCNB2 (cyclin B2)
- TLCD3A (TLC domain containing 3A)
- TRIB3 (tribbles pseudokinase 3)
- HSD17B11 (hydroxysteroid 17-beta dehydrogenase 11)
- PCNA (proliferating cell nuclear antigen)
- TWF2 (twinfilin actin binding protein 2)
- ZNF586 (zinc finger protein 586)
- KDM3A (lysine demethylase 3A)
- CDKN1B (cyclin dependent kinase inhibitor 1B)
- ST6GALNAC2 (ST6 N-acetylgalactosaminide alpha-2,6-sialyltransferase 2)
- DHRS7 (dehydrogenase/reductase 7)
- VDAC1 (voltage dependent anion channel 1)
- GNAS (GNAS complex locus)
- MAPK13 (mitogen-activated protein kinase 13)
- GNA11 (G protein subunit alpha 11)
- CSNK1E (casein kinase 1 epsilon)
- HMG20B (high mobility group 20B)
- SUPV3L1 (Suv3 like RNA helicase)
- SNX11 (sorting nexin 11)
- GRN (granulin precursor)
- LIMA1 (LIM domain and actin binding 1)
- TPRA1 (transmembrane protein adipocyte associated 1)
- ITGB1BP1 (integrin subunit beta 1 binding protein 1)
- SNCA (synuclein alpha)
- PLEKHJ1 (pleckstrin homology domain containing J1)
- CNTFR (ciliary neurotrophic factor receptor)
- RRAS (RAS related)
- CACNA1B (calcium voltage-gated channel subunit alpha1 B)
- MARCO (macrophage receptor with collagenous structure)
- DERA (deoxyribose-phosphate aldolase)
- TYR (tyrosinase)
- TMEM74B (transmembrane protein 74B)
- CCL27 (C-C motif chemokine ligand 27)
- YEATS2 (YEATS domain containing 2)
